# VPS37C

Organism: Homo sapiens
Source: CM4AI KOLF21J CRISPRi Gene Perturbation Atlas, Harmonizome

Up-regulated genes (244):
ADAMTS3 ADCY4 ADH1B AHSG AIM2 AIMP1 AKNAD1 AKR7L ALDH3A1 AMY1C ANKRD54 APOH ARMH2 ATAD1 ATP1B3 BCKDHA BCL2A1 BHLHA9 BRD7 BRIX1 BTN1A1 C10orf67 C14orf180 C1orf174 C1QL3
C5AR2 C8G CA5A CABP4 CACNG3 CCDC172 CCDC9 CCDC92 CCL5 CD19 CDK2 CELA3B CFAP119 CFLAR CHRNA10 CIBAR2 CIDEA CIMAP1B CLCN3 CLDN9 CLEC18A CNBD1 COA6 COG8 COQ10A
CORO7 CPEB3 CPSF4L CRLF1 CRYGA CSNK2A2IP CTSH CTXND2 CUX2 CYP1A1 CYP2D6 DDX5 DECR2 DLGAP1 DLL4 DPEP2 DSG3 DUSP29 EMCN ETV3L FGF16 FOXA2 FOXD1 FOXG1 G6PC3
GARIN1A GATA5 GBX1 GC GCM2 GCSAM GEM GH1 GHRH GLOD5 GLYATL3 GNG8 GNS GPBAR1 GSTT4 GTF2E2 GUSB GYG2 GYPB H3-7 H3C14 H4C12 HBE1 HES5 HHAT
HIGD2B HMGCS1 HMX3 HOMER3 HUS1B IGFLR1 IGSF9 IL18RAP IL1B IL1R2 IL1RN IL36R INHBC ITGAD ITGB4 IZUMO4 JMJD6 KCNA2 KCNB2 KCNC4 KCNJ1 KCNJ15 KLHL38 KLK2 LAD1
LMX1A LRIF1 LRRC24 LRRC46 LRRC59 LRRTM1 MAGED4B MAN2B1 METTL21C MMAB MRGPRX3 MRPL48 MS4A13 MXRA7 MYCN MYT1L NFILZ NHERF4 NOTUM NPC1L1 NPIPB8 NRG3 NUTM2A NUTM2B NYAP2
OLFM4 OLIG2 OR13G1 OR5A1 OR6J1 OR7C1 PARP4 PCDHGA9 PDC PDCD1LG2 PHF24 PHGR1 PLA2G4F PLPP3 PNMA8C PNOC PPP1R7 PPP2R5D PRR15L PRSS38 PRSS54 PTH PTP4A1 PTP4A2 PTPN20
RAB27A RAE1 RBBP6 RBM4B REPS1 RGS18 RGSL1 RSAD2 RSPH9 S100A9 SERINC4 SERPINB3 SERPINE3 SHC2 SIX2 SLAMF7 SLC11A1 SLC22A13 SLC25A41 SLC30A2 SLC35E2B SLC45A2 SLC7A9 SLC9A3 SLITRK1
SMIM22 SMIM35 SMIM9 SMPD1 SPATA31G1 SPDYC SPEF1 SPMIP3 SPRR1B SRPK3 STEAP4 SUPT7L TAC3 TAF1L TARS2 TAS2R1 TBX10 TGM3 THEM5 TIAM1 TLE7 TLN1 TMC2 TMEM72 TMX1
TNFRSF13B TNFSF10 TNNI2 TPTE TREML2 TRMT13 TSPAN1 TSSK1B UNC45B VWA5B1 WDR62 WFDC6 ZFYVE28 ZNF107 ZNF596 ZNF76 ZNF831 ZNG1C ZP1
